Gene list: GSE114013,GSE114014 0 V 4 ITRACONAZOLE HUMAN (part 1 of 2)
Species: Homo sapiens
Database: Enrichr library RummaGEO DrugPerturbations 2025
Study: GSE114013, GSE114014
Set type: genes differentially expressed after treatment with a drug or compound
Resource: https://rummageo.com/

Up-regulated or higher (1717):
AACS AAK1 ABCA2 ABCA3 ABCB6 ABCB9 ABCF3 ABHD12 ABHD17C ABHD4 ABL2 ABRACL ABRAXAS2 ABTB1 ACACA ACADS ACBD5 ACD ACE2 ACER2 ACKR2 ACLY ACO1 ACOX1 ACP3
ACSF2 ACSF3 ACSL1 ACSL4 ACSL5 ACSS2 ACTG1 ACVR2B ADAM10 ADAP1 ADGRA3 ADGRL1 ADIPOR1 ADIPOR2 ADIRF AFAP1 AFF1 AFF4 AFTPH AGAP3 AGBL5 AGO2 AGPAT2 AHDC1 AHNAK
AKAP11 AKAP13 AKAP14 AKAP8L AKR1B10 AKR1C1 AKR1C2 AKR1C3 AKR1E2 AKT1 ALCAM ALDH18A1 ALDH4A1 ALDH5A1 ALDOC ALKBH5 ALKBH7 ALPK3 AMN1 AMPD2 AMPD3 ANAPC11 ANK3 ANKRD17 ANKRD29
ANKRD52 ANKRD9 ANKS1A ANO10 AOAH AOC1 AP1AR AP1B1 AP1G1 AP1S1 AP2A1 AP3D1 AP3S1 APAF1 APH1A APOBEC1 APOE APP APPL2 AQP7 ARAP1 ARFGAP1 ARFGEF1 ARFGEF3 ARFIP2
ARHGAP17 ARHGAP23 ARHGAP27 ARHGAP32 ARHGAP35 ARHGAP42 ARHGAP5 ARHGEF12 ARHGEF18 ARHGEF28 ARHGEF5 ARL15 ARL6IP5 ARL8A ARPC2 ARPC3 ARRB1 ASAH1 ASAP1 ASH1L ATF7IP ATG16L1 ATG4D ATG9A ATN1
ATOSB ATP11B ATP13A2 ATP1A4 ATP5MF-PTCD1 ATP6AP1 ATP6V0B ATP6V0C ATP6V0E1 ATP6V1A ATP8B1 ATP9A ATRX AURKAIP1 AXIN1 AZGP1 B3GNT2 B3GNT7 B4GALT3 B4GALT5 B4GAT1 BACE2 BAG1 BAG6 BAHD1
BAK1 BAZ2A BBC3 BBS2 BCAR1 BCAS1 BCL11B BCL2L11 BCL2L13 BCL3 BCL9L BCORL1 BCR BFAR BHLHE40 BICD2 BICRAL BID BKGD BLTP2 BMF BMP1 BMPR2 BMX BNIPL
BPNT1 BRD10 BRIP1 BRPF3 BRWD3 BUB1B-PAK6 C19orf12 C1D C2CD2 C6orf136 C6orf15 C8orf44-SGK3 CACNG1 CACNG4 CADPS CALML4 CALU CAMK2G CAMK2N1 CAMLG CAMSAP1 CAMSAP2 CAMSAP3 CAPN1 CARD10
CASC3 CBARP CBFA2T2 CBL CCDC107 CCDC117 CCDC13 CCDC28A CCDC51 CCNY CCR9 CCSER1 CD164 CD24 CD27 CD59 CD63 CD9 CDA CDC14A CDC14C CDC42BPA CDC50A CDC50B CDCP1
CDH17 CDH24 CDHR1 CDHR2 CDK18 CDKN1C CDKN2B CDR2L CDX2 CEACAM1 CEACAM7 CEBPA CECR2 CELSR2 CEMIP2 CENPV CEPT1 CERCAM CERS2 CHD3 CHEK2 CHMP5 CHORDC1 CHPF CHPT1
CHST3 CIAO2B CIB2 CIZ1 CLASP1 CLCN3 CLCN5 CLDN3 CLDN4 CLIC3 CLINT1 CLIP2 CLN5 CLOCK CLSTN1 CLTA CLTC CMIP CMTM6 CNNM2 CNNM3 CNOT8 CNPY3 CNTN2 COASY
COL18A1 COL6A1 COLGALT1 COPA COPB2 COPG1 COQ10B COQ8A CORO1B CORO1C COX17 COXFA4L3 CPEB4 CREB1 CREBBP CREBZF CRLF3 CRTAP CRTC3 CRYBG3 CRYL1 CSNK1D CSRNP1 CST3 CSTB
CTDNEP1 CTDP1 CTDSPL CTIF CTSA CTSD CTSH CTSS CTSV CUL4B CX3CL1 CYB5A CYB5B CYBRD1 CYFIP1 CYP4F3 CYP51A1 CYSTM1 CYTH3 DAB2 DAND5 DBNDD1 DBNDD2 DCAF10 DCUN1D2
DDB1 DDR1 DDR2 DDX3X DEAF1 DENND10 DENND1B DENND1C DENND4C DENND5B DERL1 DEXI DGKQ DHCR7 DHRS3 DHRSX DHTKD1 DHX30 DHX8 DIAPH1 DIAPH2 DIP2A DIP2B DLG5 DLGAP4
DLX2 DMAC2 DNAAF3 DNAJB2 DNASE1L1 DNM1 DNM2 DNPEP DOCK9 DOK4 DPP9 DSC3 DSPP DST DTX2 DTX4 DUSP3 DUSP5 DVL1 DYNC1H1 EBPL ECE1 ECHDC3 ECSIT EEF1A2
EFCAB14 EFHD2 EGF EGFL7 EGFR EHD1 EIF4E2 ELF3 ELL2 ELOB ELOF1 ELOVL5 EMP1 ENDOD1 ENPP1 ENPP4 ENPP5 ENTPD2 ENTPD4 ENTPD5 ENTREP3 EP300 EPAS1 EPB41L1 EPB41L4B
EPB41L5 EPG5 EPHA1 EPHX1 EPN1 EPN3 EPS8L1 ERBB2 ERBIN ERG28 ERGIC3 ERMP1 ESRRA ETHE1 ETS1 ETV3 ETV6 EVA1B EVI5 F11R F2RL1 FADS6 FAM107B FAM110A FAM114A1
FAM117A FAM131A FAM131B FAM131C FAM168A FAM184B FAM222B FAM234A FAM3D FAM53B FAM89A FASN FAT1 FAXDC2 FBH1 FBRS FBRSL1 FBXO11 FBXO28 FBXO32 FBXO34 FBXO6 FBXW11 FCGRT FDFT1
FGD6 FGFR4 FHIP2A FKBP8 FLCN FLNA FLNB FMNL2 FNDC3B FNIP1 FNIP2 FOSL2 FOXK2 FOXN3 FOXO4 FRAS1 FRMD1 FRMD3 FRYL FTH1 FUCA1 FUCA2 FURIN FXR2 FXYD3
FZD5 FZR1 GAA GABARAPL1 GAK GAL3ST1 GALC GALM GALNS GALNT11 GALNT2 GALNT3 GALNT5 GALNT6 GAN GAPVD1 GAREM1 GAS2L1 GATAD2A GATAD2B GBP2 GCN1 GDA GDF10 GDF11
GDF15 GDI1 GDPD1 GET4 GHDC GID4 GIGYF2 GIMAP2 GIT1 GLB1 GLIS2 GLMP GLS2 GLTP GLUL GMCL1 GMNN GNAS GNB2 GNE GNPDA1 GNS GOLGA2 GOLGA7B GOLGA8B
GOLM1 GOLT1A GORASP1 GPN2 GPNMB GPR107 GPR157 GPR15LG GPR160 GPRC5C GPX1 GPX3 GPX4 GRAMD1C GRAMD2B GREM1 GRINA GRK5 GRN GRPEL1 GSK3A GSR GSTM3 GTF2IRD2B GTPBP6
GUCA1ANB-GUCA1A GUCY2C GUK1 GULP1 GXYLT1 H1-2 H2AC6 H2BC12 H2BC4 H2BC5 H3-7 H3C7 H4C15 HAGH HBP1 HCCS HDAC5 HDLBP HEATR5B HEBP2 HECA HECTD1 HECTD4 HELZ HELZ2
HEPH HFE HHIPL1 HHLA2 HIC2 HIGD2A HIPK1 HIPK2 HIPK3 HLA-A HLA-B HLA-C HMG20B HMGA1 HMGCR HMGCS2 HMGXB3 HMOX1 HNF1A HNMT HOOK3 HPGD HPS3 HPS5 HS1BP3
HSD11B2 HSD17B12 HSD17B2 HSDL2 HSF1 HSFX2 HSPA1A HSPA1B HSPB1 HSPH1 HUWE1 ID2 IDH1 IDH2 IDH3G IDI1 IDS IER3 IFFO2 IFITM1 IFITM10 IFNLR1 IGF2R IGFBP4 IGFL1
IGFL2 IGSF3 IGSF8 IGSF9 IHH IKZF4 IL10RB IL13RA1 IL22RA1 ILRUN INAVA INF2 ING1 INO80D INPP1 INPP4A INPP5A INPPL1 INSIG1 INSR INTS8 IQGAP1 IRAK2 IRF2 IRS2
ISG20 IST1 ITFG1 ITM2C ITPKB ITPKC ITPRID2 ITSN2 JADE2 JAG1 JMJD6 JUND JUP KCMF1 KCNC4 KCNK1 KCNK5 KCNS1 KCTD1 KCTD2 KCTD20 KCTD9 KDELR2 KDELR3 KDF1
KDM2A KDM5B KDM6B KHNYN KIAA1191 KIAA1217 KIAA1549 KIAA1671 KIAA1958 KIAA2013 KIF13B KIF19 KIF1B KIF1C KIF4B KIF5B KLF3 KLF4 KLHL24 KLHL32 KLHL42 KLHL8 KMT2B KMT2C KMT2D
KMT2E KPNA3 KRT12 KRT15 KRT20 KRT8 KRT80 LACTB LAMA4 LAMA5 LAMP1 LAMP2 LANCL3 LAPTM4A LATS1 LDHA LDLR LEMD2 LETM1 LGALS3 LGALS3BP LGALSL LGMN LGR4 LHFPL2
LIMA1 LIMCH1 LIMS1 LIPH LITAF LMAN1 LMO7 LMTK1 LMTK2 LOC102724428 LPCAT2 LPCAT4 LPIN1 LPIN2 LRCH4 LRP10 LRP11 LRP5 LRP6 LRRC1 LRRC32 LRRC58 LRRC8A LRRC8D LSM11
LTBP3 LTBR LYPD3 LYSMD3 LZTS2 LZTS3 MACROD1 MADCAM1 MADD MAF1 MAFG MAFK MAML3 MAN1A1 MAN1B1 MAN2A2 MAN2B2 MANBA MANSC1 MAP2K2 MAP2K4 MAP3K11 MAP3K5 MAP3K8 MAP3K9
MAP4K3 MAP7D1 MAPKBP1 MAPRE3 MARCHF2 MARCKSL1 MARF1 MARK4 MARVELD3 MAST3 MBOAT2 MBOAT7 MBTPS1 MCM3AP MCRIP2 MDM2 MED13 MED13L MED14 MED15 MERTK METRN METRNL METTL9 MFAP3L
MFGE8 MGAT4A MGAT4B MGAT5 MGLL MGRN1 MIB2 MICA MICOS10-NBL1 MIDEAS MIER2 MIER3 MINK1 MINPP1 MKLN1 MKRN1 MLEC MMACHC MMP12 MMP14 MMP15 MMP24OS MMP28 MMRN2 MNMIP1
MOB2 MOB3C MOGAT3 MORC3 MPG MPP7 MPRIP MPST MPZL1 MPZL2 MRI1 MRPL34 MRPL43 MRPL49 MSL1 MSMO1 MTCH1 MTCL2 MTFR1L MTM1 MTMR10 MTMR11 MTMR3 MTMR4 MTOR
MTUS1 MUC13 MUC20 MUCL3 MVD MVP MXD4 MYCBP2 MYDGF MYEOV MYH14 MYH9 MYL12A MYO18A MYO1E MYO6 MYO9B MYOF MYRF MYZAP N4BP1 NAAA NAB1 NAGA NAGLU
NAIF1 NBPF10 NCAPG NCK2 NCKAP1 NCOA3 NCOA6 NCOR2 NCR3LG1 NDFIP2 NDP NDRG1 NDUFS1 NECTIN2 NECTIN4 NEDD4L NEDD9 NELFA NELFB NELFCD NELL2 NEO1 NEURL3 NF1 NFAT5
NFATC1 NFIB NFKB2 NFKBIA NGRN NHLRC3 NHSL3 NIBAN2 NIPA1 NIPSNAP1 NLGN2 NME3 NME4 NOL4L NOMO1 NOMO2 NOMO3 NOTCH3 NPAS2 NPC1 NPC1L1 NPC2 NQO1 NR2F2 NR3C2
NRDC NRIP1 NRXN2 NSDHL NSMF NTN4 NUCB1 NUDT19 OAF OAS1 OASL OBSCN OCLN OPTN OSBP OSBPL10 OSBPL11 OSBPL2 OSGIN1 OSTM1 OTUD1 OVOL1 OXR1 P2RX4 P4HA2
P4HB PACS1 PACSIN2 PADI1 PADI2 PALM3 PANK1 PANK3 PAPSS1 PAQR5 PAQR7 PARP14 PATL1 PCBP4 PCDHB16 PCDHGC3 PCED1B PCK1 PCMTD1 PCNX1 PCOLCE PCOLCE2 PCSK9 PCYOX1 PDE4A
PDE4DIP PDE8A PDE9A PDGFRB PDIA5 PDIA6 PDK4 PDP2 PDPR PDS5A PDS5B PDXDC1 PDXK PDZRN3 PEA15 PEAK1 PEDS1 PELI1 PEPD PER3 PERP PFKFB2 PGAP6 PGC PGCKA1
PGF PGLS PGM1 PGM2L1 PHF1 PHF11 PHF13 PHF2 PHLDA2 PHLDA3 PHLDB3 PHLPP2 PHOSPHO1 PIAS1 PIAS4 PICALM PIGS PIK3C2A PIK3CA PIK3CB PIK3R2 PIK3R3 PIKFYVE PIM2 PIM3
PINK1 PIP4K2C PIR PITPNM1 PITPNM2 PITRM1 PJA2 PKHD1 PKIB PKM PKN1 PKN2 PLA2G15 PLA2R1 PLBD1 PLBD2 PLCD3 PLCE1 PLCG2 PLD3 PLEKHA1 PLEKHA6 PLEKHA7 PLEKHA8 PLEKHB2
PLEKHG6 PLEKHM1 PLEKHM2 PLEKHS1 PLIN3 PLOD1 PLPBP PLPP1 PLPP2 PLPP3 PLPP5 PLPP6 PLPPR2 PLS1 PLS3 PLXNA3 PLXNB2 PMM1 PNKD PNPLA6 PNRC1 POC1B POFUT2 POLGARF POLRMT
PPARA PPARG PPFIA1 PPFIA3 PPIC PPL PPP1CC PPP1R13L PPP1R14D PPP1R9B PPP6R1 PPT1 PRAP1 PRDM1 PRDM16 PRDX1 PRELID1 PRELID2 PRELID3B PRG2 PRICKLE1 PRKCD PRKCH PRKCZ PRKN
PROC PROCR PROM2 PRRG1 PRRG4 PRSS22 PRSS23 PRSS3 PRSS33 PRSS41 PRSS8 PRUNE2 PRXL2A PSCA PSG9 PSMB5 PSMD2 PTBP3 PTGES PTGES2 PTGR3 PTK2 PTOV1 PTPN12 PTPN14
PTPN23 PTPN3 PTPRCAP PTPRF PTPRJ PTTG1IP PUM1 PWWP2B PXYLP1 QPCT QPCTL QPRT QSOX1 RAB11FIP4 RAB11FIP5 RAB17 RAB1B RAB29 RAB32 RAB3IL1 RAB40B RAB40C RAB43 RAB5A RAB5B
RAB6B RAB9A RADX RALGAPA2 RALGPS2 RAMP1 RANBP9 RAP1GAP RAP2B RAPGEF1 RAPGEF2 RAPGEF3 RAPGEFL1 RAPH1 RARG RASL11A RASL12 RASSF3 RAVER2 RBM15 RBM23 RBM24 RBM47 RBMS1 RBPMS
RCAN1 RCOR1 RDH10 RDH11 REEP1 RELB REPS1 REPS2 RERE RESF1 RETREG1 RFNG RFX5 RGCC RHBDD2 RHBDF1 RHOBTB3 RHOC RHOD RHOV RIPK1 RIPOR1 RMC1 RNASEH2A RNASEK
RNF103 RNF11 RNF111 RNF128 RNF149 RNF168 RNF213 RNF24 RNF39 RNF7 RNPEP RNPEPL1 RORA RPS6KA1 RRAGC RRBP1 RREB1 RSBN1 RTN4R RTN4RL1 RUSC2 RWDD1 RXRA RYBP SACK1G
SACM1L SAMD4B SBNO1 SBNO2 SC5D SCAMP5 SCARB1 SCARB2 SCD SCMH1 SCPEP1 SDC1 SDCBP SDCBP2 SDF2 SDF4 SDHA SDHAF1 SEC14L1 SEC14L2 SEC16A SEC23A SEC24A SEC24D SECISBP2L
SECTM1 SEL1L3 SELENON SELENOW SEMA3B SEMA3G SEMA4B SEMA4G SEMA5A SEMA6B SEPTIN10 SEPTIN11 SERAC1 SERGEF SERINC2 SERINC3 SERINC5 SERPINE2 SETD3 SEZ6L2 SFTPA2 SFXN1 SGK3 SGPP2 SGSM2
SGSM3 SH2D4A SH2D5 SH3BGRL2 SH3BGRL3 SH3D19 SH3GL1 SH3PXD2B SHB SHC2 SHISA4 SHROOM1 SHROOM3 SIK2 SIPA1 SIPA1L3 SIRPA SIRT2 SIRT6 SKI SLAIN2 SLC12A4 SLC12A7 SLC16A5 SLC17A5
SLC17A7 SLC17A9 SLC19A3 SLC1A1 SLC1A7 SLC20A1 SLC20A2 SLC25A1 SLC25A23 SLC25A25 SLC25A42 SLC26A3 SLC29A3 SLC2A13 SLC30A1 SLC30A5 SLC35A2 SLC35C1 SLC35E1 SLC35F2 SLC39A1 SLC39A14 SLC39A7 SLC40A1 SLC41A1
SLC44A1 SLC44A4 SLC45A3 SLC45A4 SLC4A7 SLC51B SLC5A3 SLC67A1 SLC67A2 SLC6A20 SLC6A4 SLC6A8 SLC75A1 SLC7A7 SLC8A2 SLC9A1 SLC9A2 SLC9A3 SLC9A7 SLCO2B1 SLCO4A1 SLMAP SMAD2 SMAD6 SMARCA4
SMCO4 SMIM24 SMIM3 SMPD1 SMPDL3A SMPDL3B SMURF1 SNAI1 SNAP23 SNAPC3 SNRNP70 SNTA1 SNX16 SNX31 SNX33 SNX9 SOAT1 SOCS5 SON SORL1 SOS2 SOWAHA SP6 SP8 SPAG9
SPECC1 SPHK1 SPINT1 SPINT2 SPIRE1 SPNS2 SPRING1 SPSB1 SPSB3 SPTAN1 SPTB SPTY2D1 SQLE SQSTM1 SRC SREBF2 SRI SRPX SRPX2 SRRM2 SRRM3 SSH1 SSH2 SSR1 SSR2
SSR4 SSU72 ST3GAL4 ST6GAL1 ST6GALNAC4 ST6GALNAC6 STAP2 STARD13 STARD4 STAT3 STAT6 STAU1 STBD1 STEAP2 STEAP4 STIM1 STK11 STON1 STPG1 STRADB STRBP STT3A STX3 STX6 STXBP1
STXBP2 SUCO SULF2 SULT1B1 SUPT5H SURF4 SUSD1 SWAP70 SWT1 SYBU SYCE3 SYNJ1 SYT7 SYTL2 SYTL4 TAB2 TAC4 TACC2 TACR1 TACSTD2 TADA1 TADA2B TANC1 TAOK3 TBC1D1
TBC1D10A TBC1D2 TBC1D20 TBC1D3B TBC1D3L TBC1D4 TBC1D9B TBK1 TBX3 TCF7L2 TCFL5 TCIRG1 TCN2 TDRD7 TEC TEF TENT5A TESK1 TESK2 TET3 TFAP2C TFRC TGFBR3 TGOLN2 THAP1
THAP4 THBS1 THEMIS2 THRB THSD4 THUMPD2 TICAM1 TIMM17A TIMP2 TINAGL1 TINCR TJP3 TLE3 TLE5 TLN1 TM2D3 TM4SF1 TM9SF3 TMBIM1 TMC5 TMCC3 TMED3 TMED4 TMED5 TMED7-TICAM2
TMED9 TMEM117 TMEM120A TMEM127 TMEM147 TMEM150A TMEM176A TMEM184B TMEM214 TMEM219 TMEM221 TMEM238L TMEM245 TMEM259 TMEM263 TMEM38A TMEM39A TMEM45B TMEM53 TMEM54 TMEM59 TMEM63B TMEM63C TMEM65 TMEM94
TMOD1 TMPRSS13 TMPRSS2 TMPRSS4 TNFRSF10D TNFRSF1B TNFRSF21 TNFSF11 TNFSF12 TNFSF9 TNIP1 TNIP2 TNK2 TNKS2 TNN TNNI3 TNPO1 TNRC6B TOB1 TOLLIP TOM1 TOM1L2 TOR1AIP2 TP53BP2 TPD52L1
TPPP3 TPRG1L TPST2 TRAF4 TRAF7 TRAK1 TRAM1 TRAPPC8 TRIB1 TRIM13 TRIM2 TRIM3 TRIO TRIP10 TRIP12 TRPM4 TRPM7 TRRAP TSC22D2 TSC22D4 TSKU TSLIG3A TSPAN12 TSPAN15 TSPAN3
TSPAN33 TSPAN6 TTC22 TTC3 TTC38 TTC39A TTC7A TTC7B TULP4 TUT7 TVP23B TWF1 TWSG1 TXNDC11 TYRO3 UAP1L1 UBAC2 UBE2F UBE2Q1 UBE3C UBE4B UBL3 UBN1 UBR4 UBTD1
UBXN6 UFC1 UGDH ULK1 UNC119 UNC13C UNC45A UNC5B UPF1 UPK3A UQCR10 UQCR11 UQCRC1 URGCP USP12 USP24 USP25 USP32 USP34 USP7 USP9X UXS1 VAMP3 VANGL1 VASN
VASP VAT1 VCP VDAC1 VDAC2 VDR VEGFA VEGFB VGLL1 VGLL3 VIPR1 VPS13A VPS18 VPS26B VPS37D VPS54 VSIG2 VSIR VTI1B WASHC2A WASL WBP1L WBP2 WDR26 WDR55
WDR59 WFIKKN1 WHRN WIPF1 WIPF2 WIPI2 WNK1 WNK2 WRNIP1 WSB2 WWC3 WWP1 WWTR1 XKR8 XYLT1 YAP1 YIPF2 YPEL2 YPEL3 YPEL5 YTHDF3 YWHAG YY1 ZBED1 ZBTB34
ZBTB38 ZBTB40 ZBTB44 ZBTB7A ZCCHC14 ZDHHC17 ZDHHC8 ZER1 ZFAND3 ZFHX3 ZFYVE1 ZFYVE21 ZFYVE27 ZMAT3 ZMIZ1 ZNF106 ZNF217 ZNF236 ZNF282 ZNF316 ZNF318 ZNF335 ZNF384 ZNF462 ZNF488
ZNF511-PRAP1 ZNF592 ZNF652 ZNF668 ZNF703 ZNF709 ZNF74 ZNF746 ZNF821 ZNF836 ZNRF2 ZSCAN4 ZSWIM4 ZSWIM8 ZYG11B ZYX ZZEF1

Down-regulated or lower (1701):
AAAS, AAGAB, AARSD1, AATF, ABAT, ABCC6, ABCD4, ABHD11, ABITRAM, ABTB3, ACAD11, ACBD6, ACBD7, ACIN1, ACOX2, ACOX3, ACSS1, ACTL6A, ACTR10, ACY1, ACYP2, ADAM8, ADAMTS17, ADAMTSL2, ADCK1,
ADGRV1, ADM2, ADNP2, ADRA2C, ADSL, ADSS2, AGA, AGPAT5, AGPS, AGR2, AGR3, AIDA, AIFM1, AIG1, AIMP2, AK1, AK2, AK8, AKNA, AKTIP, ALDH1A1, ALDH3A1, ALDH3A2, ALDH9A1, ALG10B,
ALG5, ALG6, ALG9, ALKBH3, ALS2CL, AMMECR1, AMMECR1L, AMZ2, ANAPC1, ANAPC16, ANAPC7, ANGEL2, ANKMY1, ANKRD36, ANP32A, ANXA1, ANXA13, ANXA3, AP1G2, AP1S2, AP1S3, AP3M1, AP3M2, AP4S1, APEH,
APEX1, API5, APOO, APTX, ARAF, ARB2A, ARFGAP2, ARFIP1, ARHGAP1, ARHGAP11A, ARHGAP39, ARHGAP9, ARHGEF2, ARHGEF4, ARHGEF7, ARHGEF9, ARID5A, ARL3, ARL4A, ARL6IP4, ARMC8, ARRB2, ARRDC3, ARSG, ARSL,
ARTN, ARV1, ASAH2B, ASH2L, ASNS, ASPA, ASPG, ASPM, ATAD5, ATF5, ATF6B, ATG10, ATG3, ATG7, ATG9B, ATL1, ATP2C2, ATP5IF1, ATP9B, ATRAID, ATRIP, ATXN7L3B, AURKB, B4GALT7, BAG5
